# Profile Th17 Role Glycolysis GSE115339 1

Organism: Mus musculus
Source: Enrichr library RNAseq Automatic GEO Signatures Mouse
Set type: genes differentially expressed between conditions of a GEO RNA-seq study

Up-regulated or higher (250):
Abhd15, Adap1, Aldh1l2, Angptl2, Ankrd46, Apol7e, Apol9a, Arhgef3, Asns, Atf6, Atg9b, Atp10a, Atp6v0d2, Atxn1, Axl, B3gnt2, Batf, Bcat1, Bcl2a1b, Bcl2a1d, Bcl6, Bdh2, Btbd19, Ca5b, Calcrl,
Casz1, Cavin3, Ccdc50, Ccr6, Cd24a, Cd27, Cd40lg, Cd5l, Cd96, Cdh23, Cdk5, Chchd2l2, Chd9, Chst2, Cib2, Clic4, Cnot12, Creld2, Crtam, Cth, Ctsc, Cxcr6, Dclk1, Ddx28, Degs2,
Dgkg, Dhrs9, Dip2c, Dleu7, Dnajc3, Dnajc6, Dnmt3a, Dock8, Dpy19l3, Dusp10, Dusp6, Ece1, Egr2, Egr3, Ehd3, Evl, Ext1, Fam13b, Farp1, Fcrl1, Fdxr, Fhl2, Flnb, Foxp1, Fyn,
Gbp6, Rgs16, Gfod1, Gm10647, Gm28778, Gnptab, Golim4, Gpr68, Grk5, Herpud1, Hipk3, Hivep3, Cpd, Hpcal1, Hspa5, Hvcn1, Hyou1, Id2, Ifih1, Igfbp7, Il17a, Il17re, Il18r1, Il18rap, Il2,
Ino80c, Ints4, Ipcef1, Itga4, Jak2, Jaml, Kcna3, Kcnh5, Elk3, Kcnmb4, Kcnq5, Kifc3, Ksr1, Lamc3, Lclat1, Lgals3, Lratd2, Lrrk2, Lsp1, Mab21l2, Manf, Mapk14, Mast4, Mcfd2, Mcur1,
Mdfic, Mfhas1, Mkrn2, Mphosph6, Mpzl2, Mpzl3, Msi2, Mthfd2, Myo1e, Nav2, Nebl, Nedd9, Neu3, Nfatc1, Nfkbia, Nrp1, Nynrin, Ogt, Pdcd1, Pdcd1lg2, Pdia4, Pdia6, Pdlim5, Phactr2, Phf10,
Pkhd1l1, Plek, Plekho1, Plk2, Pltp, Polr1a, Ppfibp1, Ppip5k2, Psat1, Psph, Ptger2, Ptk2b, Ptpn5, Pxdc1, Pycard, Rab11fip4, Rab27a, Ramp1, Rarg, Rbmx, Rgs10, Ric1, Rnf19a, Rora, Rorc,
Runx1, S100a6, Sec11c, Sel1l, Septin11, Septin6, Serinc5, Serp1, Sesn2, Spp1, Shld1, Shmt2, Ski, Slain1, Slamf7, Slc1a4, Slc25a15, Slc30a1, Slc39a14, Slc4a2, Slc4a7, Slc6a9, Slc7a11, Slc7a1, Slc7a3, Slc9b2,
Slfn1, Slfn2, Smim10l2a, Smim14, Sorl1, Spin4, Spred1, Spry1, St8sia6, Stard10, Stard13, Stat1, Stc2, Stx11, Susd6, Syde2, Tbc1d4, Tbx21, Tenm4, Tespa1, Tff1, Timp2, Tjp2, Tmc6, Tmco4,
Tmem158, Tmem176b, Tmem238, Tnfsf14, Tnfsf4, Tox, Trib2, Trim66, Trps1, Tshz1, Tspan2, Tspan3, Ttc17, Twsg1, Ubash3b, Usp25, Wdfy2, Xcl1, Xkrx, Zbtb32, Zc3h12d, Zfp36l1, Zfpm1, Zswim6

Down-regulated or lower (250):
Treml2, 1110059E24Rik, Arhgef40, Plaur, Cd2, Ifi35, Smox, Itpripl1, Phlpp1, Ildr1, Entpd1, Grap, Gpd2, Lama5, H1f1, Gimap6, Tes, Lrpap1, Vim, Pigx, Tgm1, Myo1g, Ctsz, Ccr7, Cish,
Fam169b, Mxd1, Atp11b, Gap43, Ly6e, Prmt2ip, Fam111a, Rap1gds1, Itk, Paxbp1, Donson, Inppl1, Ppp1r3b, Prr7, Ltb4r1, Dgkh, Rcsd1, Dennd5a, Fkbp1a, Obsl1, Alpk2, Tent5a, Cdc42bpb, Tspan13, Pde4d,
Crem, Tgfb3, Bcl2, Gale, Igtp, Socs1, Ppp1r14c, Csrnp1, Ptpn9, Cnpy2, Scd1, Cd86, Il2ra, Timp1, Sdcbp2, Serp2, Slc49a4, Bcam, Bnip2, Il10rb, Got1, Gla, Itsn1, Capn2, Tulp3,
Gcat, Dram2, Sdc3, Epb41, Mapk12, S100a10, Slc39a4, P2ry10, Sbf2, Ly6g, Parp14, Abcb9, Gpd1l, Gpr83, Lta, Trpv2, Enox2, Ndufb11, Ube2a, Castor2, Synb, Gab2, Mettl26, Vill, Jcad,
Procr, Ifngr1, Ssh2, Galc, Myb, H1f0, Sla2, Plekha7, Ubac2, Nherf1, Atf3, Me2, Ctla2a, Hemk1, Pcx, Ctla4, Nhs, Tnfrsf18, Snx18, Epn2, Nedd4, Prickle1, Swap70, Rpgrip1l, Plod3,
Zfp219, Ppdpf, Garin3, Nsmce1, Pglyrp2, Ddr1, Gpat3, Eaf2, Tgm2, Cers4, Prdx4, Gja5, Itpkb, Pla2g12a, Dok2, Casp9, Casp6, 5031439G07Rik, Nabp1, Socs2, Il24, Lamc1, Fut4, Gpr132, Grn,
Acsl1, B4galt1, Lmna, Washc4, Fosl2, Aco2, Ets1, Cysltr1, Tecpr1, Tirap, Pdpn, Basp1, Il4ra, Elovl6, Kif3a, Vps37b, Izumo1r, Fam117a, Dgka, Fdx1, Prnp, Cytip, Fnbp1, Agpat4, S1pr3,
Fanci, Zfp516, Sik1, Xdh, Sytl1, Casr, Naglu, Nckap1, Zkscan6, Sema6b, Camk4, Snx2, Dmwd, Rnf125, Mxi1, Cmtm6, Dusp5, Pros1, Arhgef10, Rnf19b, Mpp1, Fads2, Gabarapl1, Ly6a, Dctpp1,
Tnfrsf22, Ypel5, Cnp, Acsl3, Chd7, Cd226, Tex2, Map3k20, Myof, Lbr, Myo18a, Satb1, Ubl3, Etv5, Bcorl1, Notch2, Slc15a3, Grap2, Ablim1, Anxa3, Selplg, Irs2, Batf3, Pim1, Gprc5a,
Il12rb2, Cmas, Ezr, Afdn, Ndufab1, Cnst, Rhoq, Serpinb1a, Ctla2b, Mfn1, Prkd2, Trappc1, Prkch, Dgat1, Ifngr2, Pcca, Map1b, Ecm1, Trp53i11, Adcy4, C1qtnf12, Ly6c1, Epcip, Ass1, Egln3

Study: GSE115339
